GPATCH1
Homo sapiens, Enrichr library LINCS L1000 CRISPR KO Consensus Sigs

Set type: genes differentially expressed after knockdown, knockout, mutation or overexpression of the named gene
Resource: https://maayanlab.cloud/sigcom-lincs/#/Download

Up-regulated or higher (243):
ABCC3, ACSL5, ADA2, ADAM28, ADAR, AKAP7, AKR1C3, AQP3, ARG2, ARHGEF3, ATP11A, AURKB, BCAT1, BCHE, BIRC5, BPHL, BRINP3, BTG3, CACYBP, CAD, CADM1, CALCA, CALCB, CALML4, CALML5,
CCK, CCN3, CCNA2, CCNE2, CD1D, CD320, CDC25C, CDCA3, CDCA4, CDH19, CENPQ, CGRRF1, CHEK2, CIT, CKB, CKLF, CLCA1, CLEC2B, CNIH4, CNOT8, CNPY3, COQ2, COQ8A, CRIPT, CTH,
CXADR, CXCL14, CYP39A1, DCK, DEGS1, DIRAS3, DLK1, DMAC2L, DNAJC12, DPY19L1, DSC1, DSG1, DSN1, DTL, ECI2, EIF4G2, EPHB2, ESR1, EVI5, F2RL1, FABP1, FAM169A, FBXO11, FBXO5, FCGBP,
FERMT1, FHOD1, FLG, FOCAD, FOXA2, FOXM1, GAS2, GEMIN2, GGCT, GGH, GINS3, GLO1, GMDS, GPA33, GREB1, GTSE1, HADH, HAMP, HAUS6, HERPUD1, HIKESHI, HLA-DPB1, HLA-DQB1, HMGB3, HOXB6,
HPSE, HS2ST1, ICAM2, ID1, IFI44, IFRD2, IFT74, IGFBP1, IL1R1, IL27RA, IRX5, ITM2C, ITSN1, KCTD12, KIF11, KIF23, KLHL23, KLHL7, KLK7, KRT1, KRT2, KRT20, L1TD1, LAPTM4B, LCE2B,
LEFTY1, LGR4, LPCAT1, LSM2, LSM5, LYPD1, MAD2L1, MANEA, MAP2K6, MARCKSL1, MMP3, MRS2, MSLN, MUC16, MYBL2, MYCN, NAAA, NAT1, NCAM2, NELL2, NINJ2, NKX2-1, NOX1, NPTX2, NSG1,
NSL1, NUDT6, NUP160, NVL, OIP5, OTULINL, PAEP, PAK1IP1, PAQR3, PBK, PCNX4, PCSK1, PCSK1N, PIMREG, PLAAT1, PLGRKT, PLK1, PLK4, PLP1, POLR2L, POLR3G, PPP1CB, PPT1, PRKCA, PRKDC,
PSMD13, PSPH, QPCT, RAD51AP1, RAD54B, RADX, RBL1, RNASEH2A, RNF144A, RNF43, RP2, RPA3, RUBCNL, RWDD3, SAC3D1, SCG2, SCG5, SCNN1A, SCYL3, SDHAF3, SHCBP1, SI, SIGIRR, SIRT3, SIRT5,
SKA1, SLC39A8, SLC47A1, SMPD1, SOAT1, SOX17, SPC25, SPINK4, SPINT2, SPON1, SRM, SRPX, SST, STEAP1, SUMO3, SUSD5, SVIL, SYBU, TBC1D16, THAP12, THBS1, TLR4, TMEM106C, TMEM14B, TMEM38B,
TNS3, TREM1, TRNAU1AP, TXLNA, TXNDC9, TYRP1, UGT2B17, VANGL1, WDR7, WT1, YEATS4, YWHAB, ZDHHC4, ZDHHC6, ZFP69B, ZNF217, ZNF329, ZNF432

Down-regulated or lower (247):
ORAI3, AQP1, HILPDA, SOX9, KRT7, LOXL2, C1S, SOBP, HMOX1, BEX1, CTSL, INHBA, GRB7, FLT1, ASS1, SLC6A8, IKZF1, CITED2, AKAP8, G6PD, ABCA2, GSDMB, TACSTD2, ALDH1A1, PCSK6,
GATM, FEZ1, AKAP12, GSTK1, AKAP1, SRC, DKK1, GPRC5A, HK2, PTGER4, BHLHE40, PCNA, TMEM131L, IL1RN, TIMP1, GALNT12, CALCOCO1, SH3BGRL, UBE2H, BLNK, CRISP3, DSE, IER5, MAN1C1, CLU,
TLE4, KRT6A, KAZN, EML2, CXCL10, SLC25A4, PILRB, HIRA, KCNJ2, FIS1, DRAM1, TBC1D1, NTS, MME, TFRC, SLC4A4, ENPP2, CSTA, SEC14L1, ADM, ETHE1, TEX10, SSX1, RC3H2, ANXA1,
PHLDA1, RFTN1, TRIM29, CP, ATF3, ELF5, PMP22, HMGCS1, SPRR3, NAB1, EYA1, CUL1, PLAU, PSCA, EIF2S3, MAGEA3, TRIP6, P2RX5, MAPK6, TESC, NMD3, PPP1R3C, ZKSCAN1, MAGI2, CYP4B1,
PTN, AZGP1, TF, GLUL, FXR1, CA2, ABLIM1, TJP2, RTN2, NT5E, MS4A1, PLK2, HSPB8, ADAMTS1, ADIRF, CLDN7, RND3, DEPP1, KANK1, PPP1R15A, IDO1, FNDC3B, LYPD3, QSOX1, SCPEP1,
CUX1, OXA1L, VCAM1, S100P, TCF7L1, SLC2A1, BBOX1, ARAP2, CD38, BBX, CXCL13, GALNT7, CXCL12, AGT, SOD2, KRT23, SFRP1, LYST, LTF, STOM, MTCL1, GREM1, KRT6B, VCL, PLAAT3,
RHOBTB3, PAN2, WSB1, GPR137B, TPD52L1, HBD, ATP2B2, FHL1, MAGEA6, VEGFA, NUDT9, SERTAD2, SMAD3, TCF4, APOL1, IKBKE, PLBD1, FERMT2, SLC4A1, ROPN1B, GPNMB, TM4SF4, S100A8, MMP9, LBP,
HSPA1A, DNAJC2, KLHL24, DNAJA3, CRYAB, SERPINB2, MID1, EIF5A, BLVRB, HMGCS2, TGM2, TPST2, CSRP2, S100A12, KRT13, RRAGD, ZNF264, FGFR2, ADAMTS5, LGALS1, SDC2, TNFRSF12A, CASP2, S100A9, PBXIP1,
FABP4, AK4, CD59, SSBP2, NUPR1, CCL17, KRT17, DDX47, PDAP1, RASGRP1, ATP6V1D, NTRK2, KRT19, SCGB2A2, RAD23B, SCD5, SGK1, KRT15, GABRP, RCAN1, FXYD3, GABARAPL1, BSG, PROM1, KRT18,
BTG1, ARL8B, CEACAM6, BCL7A, DUSP5, PXDN, EFHD1, CFB, MSMB, ALDH1A3, EFEMP1, SERPINB9, CDC20, STC2, NOP53, HSPA6, TCTA, S100A14, MITF, SLC2A10, PXDC1, TNFAIP2
